CPC015 MCF7 6H-ritodrine hydrochloride-10.0
Homo sapiens, Enrichr library LINCS L1000 Chem Pert

Set type: genes differentially expressed after treatment with a drug or compound
Resource: https://clue.io/

Up-regulated or higher (17):
ALDH6A1, ANKRD36BP2, ASB4, CCDC144A, CCND2, DNAAF2, ERG, FBXO24, GRTP1, INF2, ING1, ITGB5, ITGB6, LIMK2, MACF1, PKP3, PLS1

Down-regulated or lower (7):
- CAP2 (cyclase associated actin cytoskeleton regulatory protein 2)
- CCDC40 (coiled-coil domain 40 molecular ruler complex subunit)
- CNOT4 (CCR4-NOT transcription complex subunit 4)
- NQO2 (N-ribosyldihydronicotinamide:quinone dehydrogenase 2)
- PEX5 (peroxisomal biogenesis factor 5)
- RBCK1 (RANBP2-type and C3HC4-type zinc finger containing 1)
- RFC5 (replication factor C subunit 5)
